Gene list: CPC018 MCF7 24H-cycloheximide-10.0
Species: Homo sapiens
Database: Enrichr library LINCS L1000 Chem Pert
Set type: genes differentially expressed after treatment with a drug or compound
Resource: https://clue.io/

Up-regulated or higher (101):
DPM2, CAV1, ATP2B1, BAG4, TAF1A, FBXO21, DCAF7, KCNJ16, ITGB2, GPR22, UBQLN2, AGPAT4, CYLD, FBLN1, PRPF18, MED27, RAD50, CHAC1, NALF2, PHKA1, EDEM3, HTR3A, ALDH3A1, FGF5, ITCH,
HUS1, ARHGEF17, CX3CR1, CCND2, ABCF2, RETSAT, ENPP1, CALU, CDH6, CENPE, FOXC2, RASA1, PLEKHH3, SZRD1, NR1H2, CUL9, MFNG, ATP2B3, DAP, SGF29, BNIP3, ATP6V0A2, CFH, CD44, CSF2RA,
ALDH7A1, GINS2, CACNA1I, PIGB, NOX4, UCP3, GZMH, TBC1D1, DYRK2, GSTM1, KCNJ12, ASIC2, LCK, ABCA5, ARID1A, GMDS, PPP2R5B, TCFL5, CDC14B, EI24, NPR2, APOE, SPEN, ARHGAP33, NFIB,
CISD1, SFI1, MIF, GGCX, PNP, ABCA6, IL16, COLEC12, TCTN1, H2BC4, APOA1, HEMK1, HUNK, AGL, CRYGC, IQGAP1, ADCY9, ADAP1, PWP1, CROCCP3, MSX1, ADCYAP1, PPIL2, CDC42BPA, PDE4DIP,
CRYGB

Down-regulated or lower (107):
AAGAB, ABCC10, ACO2, ADCY2, ADGRB3, ADGRE3, ADH5, AGBL5, ALPK3, AMZ2, ANKRD12, APOOL, ARHGAP28, ASAP3, ASRGL1, ATP2A3, ATXN7L1, BFSP2, BID, BMP15, BNC2, BTG4, CA12, CACYBP, CALCRL,
CALR, CALY, CAPN11, CASKIN2, CCDC93, CD81, CDHR1, CDK1, CDK4, CELF2, CENPC, CEP85, CHRDL1, CIZ1, CLDN7, CLN3, CLTA, CLTCL1, COPB2, CRB1, CRHR2, CRY2, CRYBB1, CTSD, DHRS2,
DOCK6, DR1, EFCAB14, EML3, EP300, EPHB6, ERBB3, ERF, ESYT1, ETAA1, FAM182B, FIS1, FLJ21369, FOLH1, FOXO4, GHR, GINS3, GNB5, GPX1, GRM1, HFE, HOXD10, HSD17B10, HSD17B11, HSPH1,
IGHM, JUN, KDR, KIFBP, KXD1, LAGE3, LBR, MAPK13, ME2, MELK, MEST, MNAT1, MRPL12, NARS1, NET1, NOP16, NOTCH1, NTRK2, PIP4K2B, POP4, PSMB10, PSMF1, RAB11B, REX1BD, RFC2,
RRP8, SNCA, TMEM258, TMPRSS11D, TNFRSF11B, TRIM2, ZDHHC6
